Organism: Homo sapiens
Source: Harmonizome dataset LINCS L1000 CMAP Chemical Perturbation Consensus Signatures
Set type: small molecule perturbation
Association: gene-small molecule associations by differential expression of gene following small molecule perturbation
Measurement: gene expression by L1000 assay

Increased expression (6):
TM9SF3, BTK, UPF3B, CLDN8, FAM90A1, COMP

Decreased expression (5):
STUB1, VPS28, TXNDC9, BTD, CCL15

Set: BRD-K24927839
